Organism: Homo sapiens
Source: Enrichr library LINCS L1000 Chem Pert
Set type: genes differentially expressed after treatment with a drug or compound
Resource: https://clue.io/

Up-regulated or higher (40):
SORBS3, CDHR1, C2CD5, DNAJC9, TMEM230, TCF20, XBP1, APBA1, CTF1, ACTL7A, CBLL1, STX1A, NFIB, CDKN2D, ABCA5, CDC25B, ADH5, LOXL3, C1orf35, AKT1, ARHGAP35, EPOR, FMO2, GAR1, CLEC16A,
BRWD1, BNC2, GGCX, ITSN2, CORO1A, NQO2, ABCA6, RBM15B, ADAMTS7, ALDH18A1, BMP10, ALDH3A1, SYK, PROS1, PAX8

Down-regulated or lower (32):
- SATB1 (SATB homeobox 1)
- OXCT1 (3-oxoacid CoA-transferase 1)
- FMO5 (flavin containing dimethylaniline monoxygenase 5)
- RECK (reversion inducing cysteine rich protein with kazal motifs)
- ARL1 (ARF like GTPase 1)
- APOA1 (apolipoprotein A1)
- DCAKD (dephospho-CoA kinase domain containing)
- ABI2 (abl interactor 2)
- VPS51 (VPS51 subunit of GARP complex)
- AMD1 (adenosylmethionine decarboxylase 1)
- ADAM22 (ADAM metallopeptidase domain 22)
- CCND2 (cyclin D2)
- DUSP3 (dual specificity phosphatase 3)
- LAGE3 (L antigen family member 3)
- P4HA2 (prolyl 4-hydroxylase subunit alpha 2)
- CCNC (cyclin C)
- EED (embryonic ectoderm development)
- CATSPERZ (catsper channel auxiliary subunit zeta)
- BCL6 (BCL6 transcription repressor)
- AURKA (aurora kinase A)
- ODR4 (odr-4 GPCR localization factor homolog)
- TGFBR2 (transforming growth factor beta receptor 2)
- BCL7A (BAF chromatin remodeling complex subunit BCL7A)
- HEMK1 (HemK methyltransferase 1, mitochondrial release factors N(5)-glutamine)
- PCMT1 (protein-L-isoaspartate (D-aspartate) O-methyltransferase)
- FGFR3 (fibroblast growth factor receptor 3)
- BUB1 (BUB1 mitotic checkpoint serine/threonine kinase)
- HNRNPC (heterogeneous nuclear ribonucleoprotein C)
- STX4 (syntaxin 4)
- DOCK9 (dedicator of cytokinesis 9)
- CDC16 (cell division cycle 16)
- ZC2HC1C (zinc finger C2HC-type containing 1C)

Gene set: CPC011 VCAP 24H-tegaserod-10.0
